# CPC008 HT29 6H-ncgc00182380-01-10.0

Organism: Homo sapiens
Source: Enrichr library LINCS L1000 Chem Pert
Set type: genes differentially expressed after treatment with a drug or compound
Resource: https://clue.io/

Up-regulated or higher (18):
- TMPRSS3 (transmembrane serine protease 3)
- CASKIN2 (CASK interacting protein 2)
- ALDOB (aldolase, fructose-bisphosphate B)
- SYNGR3 (synaptogyrin 3)
- EP300 (EP300 lysine acetyltransferase)
- PTK2B (protein tyrosine kinase 2 beta)
- BNC2 (basonuclin zinc finger protein 2)
- SH3BP5 (SH3 domain binding protein 5)
- HHEX (hematopoietically expressed homeobox)
- ANK2 (ankyrin 2)
- SMC1A (structural maintenance of chromosomes 1A)
- DICER1 (dicer 1, ribonuclease III)
- CLN3 (CLN3 lysosomal/endosomal transmembrane protein, battenin)
- FUBP1 (far upstream element binding protein 1)
- CFLAR (CASP8 and FADD like apoptosis regulator)
- FAM153A (family with sequence similarity 153 member A)
- HOMER2 (homer scaffold protein 2)
- CD81 (CD81 molecule)

Down-regulated or lower (9):
ANGPT2, AURKA, CALM1, CREBBP, CREBZF, DNAH6, LDLRAP1, SOX11, TAOK2
